Gene list: GLUL
Species: Homo sapiens
Database: Harmonizome dataset CM4AI KOLF21J CRISPRi Gene Perturbation Atlas
Description: glutamate-ammonia ligase. The protein encoded by this gene belongs to the glutamine synthetase family. It catalyzes the synthesis of glutamine from glutamate and ammonia in an ATP-dependent reaction. This protein plays a role in ammonia and glutamate detoxification, acid-base homeostasis, cell signaling, and cell proliferation. Glutamine is an abundant amino acid, and is important to the biosynthesis of several amino acids, pyrimidines, and purines. Mutations in this gene are associated with congenital glutamine deficiency, and overexpression of this gene was observed in some primary liver cancer samples. There are six pseudogenes of this gene found on chromosomes 2, 5, 9, 11, and 12. Alternative splicing results in multiple transcript variants. [provided by RefSeq, Dec 2014] (NCBI Entrez Gene Database, 2752)
Set type: gene perturbation
Association: gene-gene perturbation associations by differential expression of gene A following perturbation of gene B
Measurement: gene expression by RNA-seq

Increased expression (237):
TBX20, SLC26A4, SLC26A1, CEP68, IL22RA1, FGL1, PNMA5, CASP4, NOD2, TNFSF15, C8orf48, ZNF492, ADAMTS4, WEE2, NDRG1, HLF, ENPP4, LURAP1L, LILRA6, TNFRSF13B, SLC6A2, MAP3K7CL, SLC5A9, DUSP10, CES5A,
CD300A, NCKAP1L, F2, RIMBP3C, MISP, MUC20, VSX1, JCHAIN, LGALS4, DENND6B, VCX, RGL4, RAPSN, TYRP1, CEP295NL, FOLR2, RSPO2, SLC30A2, AKR1C1, MFAP4, ARSF, UNC45B, RFPL2, TMC3, ACTL8,
SPMAP1, SPATS1, GBP3, OR10H1, SEMA4F, KRT83, SRGN, FMO2, PLCZ1, LMNTD1, TMPRSS7, NIBAN3, ALPG, SPMIP11, PNMA6F, LRRC8C-DT, LOC124902694, MUCL3, CLEC20A, SEPTIN12, MAJIN, ITPRID1, SPACDR, IQCF3, ACSL5,
IGSF22, GJD4, SIM2, CXCL16, NR1I3, AMHR2, ARHGAP9, OLAH, PIK3CG, DSG1, CHRD, PGLYRP1, C7orf57, PELI3, ZNF441, ABCA9, GATA1, SYT15, FAM107A, HNF1A, ACE2, FGFBP2, TIMD4, ARL5C, TCF21,
F11, KLF1, WFDC1, GOLGA6B, HMGCS2, KCNF1, PSKH2, MAB21L3, GABRR2, FATE1, CEBPA, CEBPE, MAGEB17, ZNF479, MPZL2, MBOAT4, NPPA, MR1, RGS11, OR56A1, EDN3, MUCL1, IL19, TEKT2, NMBR,
ADAP1, KLHDC1, GPRC6A, LMX1A, TTC22, TEX29, DLEC1, LY6G6C, GNMT, LHX9, PRTN3, IGF2, KLK7, IL3RA, LRRC15, KCNV1, LY96, AMN, SPHKAP, PRH2, FBXO39, POU5F2, PATE2, PFKFB1, LRRC74B,
GPT, HRG, NBPF20, CIB4, TMPRSS15, LOXL4, FRMPD1, OR14A2, ANXA1, GPR179, ANGPTL3, CCDC83, EPO, PRDM1, POU3F2, RTP3, THEMIS, ALOX5AP, SLC22A6, EMCN, SPAG8, TRPM1, DDX4, HSD17B6, SP140,
NBPF14, RASSF6, NPTN, MED24, PSIP1, SAP130, CPSF6, CXCL12, COL18A1, PRAG1, TSLIG3C, HSBP1L1, MGAT4D, SLC5A8, KIAA1143, ZNF235, DCAF13, WDR36, C3, LYSMD2, RNF43, PLEKHG7, PLIN3, ASNSD1, KIAA1328,
CIB1, KCTD12, MZB1, SNAP25, ANKRD42, RHPN2, KDM3A, MIMS2, DHX16, RB1, EGFL8, LRATD2, PBLD, MED20, B9D1, PAK1, COG4, VCAN, LDAH, KIAA0586, IKZF5, MSH6, LAMC1, SART1, ZKSCAN1,
ADAM10, SNX17, MCL1, SH2D4B, LOC124904542, ARHGDIG, PSTPIP1, INSYN2B, VPS26A, SH3BP4, DOCK9, SFT2D3

Decreased expression (109):
ACSBG2 VSTM2A NME5 TGFB3 KRT222 EXOC3L1 EFCAB9 HSH2D RLN1 OVCH1 C17orf107 PRCD FRMPD2 FUT3 GTF2IRD2 MYT1 MRAP C1orf226 MTMR6 S1PR5 CNR1 LGALS7B THUMPD1 CCDC92 INHBA
BCL2L10 OR2F1 MBLAC1 ZFP92 SLC34A2 PCDHB9 ADAMTS18 USP21 LANCL2 CRPPA ACAP3 ELP4 COQ2 RPL18A ZNF74 SPART GPR161 CAT BCL7C TCF24 DGKG STIM2 DAB1 CCNH NUDT22
DUSP1 PIGO CXCL5 GLIS3 ZKSCAN3 ZNF799 DUSP28 PITPNM3 LGR6 KRTDAP CD247 LECT2 AP3M2 CYTIP IGSF10 LRRTM2 CA9 TCIRG1 ZNF624 FMO5 ZNF225 UNC13B GPRC5C ACSF3 CFAP77
PGM1 ESR2 TMEM231 ONECUT1 MTMR3 PIM3 SRSF7 IGFBP6 ATG4B BCL2 JAG1 NRG1 ZSWIM4 TMEM108 SUPT5H DUSP12 ATP5PB ISCU KREMEN2 IGF2R RING1 ATR TOR3A BFAR CHST2
MRPS15 JDP2 VTI1B SNRPF ZNF621 PLEKHH3 VPS72 NBPF3 PTK2B
